# CPC008 PC3 6H-ncgc00242335-01-10.0

Organism: Homo sapiens
Source: Enrichr library LINCS L1000 Chem Pert
Set type: genes differentially expressed after treatment with a drug or compound
Resource: https://clue.io/

Up-regulated or higher (29):
CCL25, MAN2B1, ZNF586, SYNGR3, PHGDH, ERLIN1, PTK2B, MELK, UBE2C, SMNDC1, SMC1A, NREP, RITA1, AMZ2, IGHM, DICER1, STIMATE, C5, BSPRY, HSP90B1, HLTF, HADHA, HSPH1, CROCC, AURKA,
FOXC2, ALDOB, HLF, ATP6V1E1

Down-regulated or lower (22):
- ATF1 (activating transcription factor 1)
- ATP2B1 (ATPase plasma membrane Ca2+ transporting 1)
- BAHCC1 (BAH domain and coiled-coil containing 1)
- CLDN7 (claudin 7)
- DTNA (dystrobrevin alpha)
- EHD1 (EH domain containing 1)
- ETAA1 (ETAA1 activator of ATR kinase)
- HNRNPH3 (heterogeneous nuclear ribonucleoprotein H3)
- NPR2 (natriuretic peptide receptor 2)
- NR2E3 (nuclear receptor subfamily 2 group E member 3)
- NR3C2 (nuclear receptor subfamily 3 group C member 2)
- NRIP3 (nuclear receptor interacting protein 3)
- RAB3GAP2 (RAB3 GTPase activating non-catalytic protein subunit 2)
- RABEPK (Rab9 effector protein with kelch motifs)
- ZNF783 (zinc finger protein 783)
- ZNF79 (zinc finger protein 79)
- ZNHIT2 (zinc finger HIT-type containing 2)
- ZNHIT6 (zinc finger HIT-type containing 6)
- ZSCAN12 (zinc finger and SCAN domain containing 12)
- ZSCAN16 (zinc finger and SCAN domain containing 16)
- ZYX (zyxin)
- ZZEF1 (zinc finger ZZ-type and EF-hand domain containing 1)
